Set: CPC006 MCF7 6H-hki-272-10.0
Species: Homo sapiens
Database: Enrichr library LINCS L1000 Chem Pert
Set type: genes differentially expressed after treatment with a drug or compound
Resource: https://clue.io/

Up-regulated or higher (22):
CLPX, CELF2, TRIM13, CRISP1, ADH5, DICER1, ITGB1BP1, EDA, IGHM, PTK2B, AMACR, IL16, NRTN, MELK, CLEC4A, HNRNPH2, ADRA1A, HSPH1, NOTCH1, AVEN, ASRGL1, CDC20

Down-regulated or lower (9):
ASIC2, ATP2A3, ATP8B2, FGA, HAX1, HBB, ITGA2B, LPCAT4, PPIL2
